Set: LJP006 A375 24H-MK-2206-10
Species: Homo sapiens
Database: Enrichr library LINCS L1000 Chem Pert
Set type: genes differentially expressed after treatment with a drug or compound
Resource: https://clue.io/

Up-regulated or higher (112):
- ADRB2 (adrenoceptor beta 2)
- TMT1A (thiol methyltransferase 1A)
- EGR1 (early growth response 1)
- CHI3L1 (chitinase 3 like 1)
- ITGB4 (integrin subunit beta 4)
- CBLB (Cbl proto-oncogene B)
- COQ8A (coenzyme Q8A)
- RNF128 (ring finger protein 128)
- MFAP5 (microfibril associated protein 5)
- ADIRF (adipogenesis regulatory factor)
- ETS2 (ETS proto-oncogene 2, transcription factor)
- COL11A1 (collagen type XI alpha 1 chain)
- MICAL2 (microtubule associated monooxygenase, calponin and LIM domain containing 2)
- KLHL24 (kelch like family member 24)
- RAP2A (RAP2A, member of RAS oncogene family)
- XIST (X inactive specific transcript)
- FGG (fibrinogen gamma chain)
- SULF1 (sulfatase 1)
- SRD5A1 (steroid 5 alpha-reductase 1)
- BTG1 (BTG anti-proliferation factor 1)
- SERPINF1 (serpin family F member 1)
- FRY (FRY microtubule binding protein)
- GLS (glutaminase)
- IDI1 (isopentenyl-diphosphate delta isomerase 1)
- XBP1 (X-box binding protein 1)
- SLC38A1 (solute carrier family 38 member 1)
- ZFP36L2 (ZFP36 like 2 zinc finger CCCH-type)
- PRUNE2 (prune homolog 2 with BCH domain)
- CEMIP (cell migration inducing hyaluronidase 1)
- SQLE (squalene epoxidase)
- BEX4 (brain expressed X-linked 4)
- TIMP3 (TIMP metallopeptidase inhibitor 3)
- MTMR11 (myotubularin related protein 11)
- CCN1 (cellular communication network factor 1)
- CFB (complement factor B)
- NT5E (5'-nucleotidase ecto)
- TCEAL2 (transcription elongation factor A like 2)
- CAPN1 (calpain 1)
- GLUL (glutamate-ammonia ligase)
- ASS1 (argininosuccinate synthase 1)
- DHCR24 (24-dehydrocholesterol reductase)
- MTSS1 (MTSS I-BAR domain containing 1)
- C3 (complement C3)
- NR4A3 (nuclear receptor subfamily 4 group A member 3)
- TLK2 (tousled like kinase 2)
- VNN1 (vanin 1)
- EPAS1 (endothelial PAS domain protein 1)
- COL10A1 (collagen type X alpha 1 chain)
- DHCR7 (7-dehydrocholesterol reductase)
- HMGCR (3-hydroxy-3-methylglutaryl-CoA reductase)
- ST18 (ST18 C2H2C-type zinc finger transcription factor)
- HSD17B7 (hydroxysteroid 17-beta dehydrogenase 7)
- FOSB (FosB proto-oncogene, AP-1 transcription factor subunit)
- HMOX1 (heme oxygenase 1)
- AKAP1 (A-kinase anchoring protein 1)
- SLC7A7 (solute carrier family 7 member 7)
- LSS (lanosterol synthase)
- LGALS2 (galectin 2)
- CALM3 (calmodulin 3)
- CDH3 (cadherin 3)
- PID1 (phosphotyrosine interaction domain containing 1)
- RRAGC (Ras related GTP binding C)
- SLC39A14 (solute carrier family 39 member 14)
- MSLN (mesothelin)
- SCD (stearoyl-CoA desaturase)
- MME (membrane metalloendopeptidase)
- SLCO3A1 (solute carrier organic anion transporter family member 3A1)
- IER5 (immediate early response 5)
- THBS2 (thrombospondin 2)
- COL8A2 (collagen type VIII alpha 2 chain)
- EGR3 (early growth response 3)
- TCF7L2 (transcription factor 7 like 2)
- ORM1 (orosomucoid 1)
- ST6GALNAC2 (ST6 N-acetylgalactosaminide alpha-2,6-sialyltransferase 2)
- RAP1GAP (RAP1 GTPase activating protein)
- NR4A2 (nuclear receptor subfamily 4 group A member 2)
- TRIB3 (tribbles pseudokinase 3)
- SVIL (supervillin)
- CEBPB (CCAAT enhancer binding protein beta)
- APOB (apolipoprotein B)
- GEM (GTP binding protein overexpressed in skeletal muscle)
- CES2 (carboxylesterase 2)
- CD55 (CD55 molecule (Cromer blood group))
- SERPINE1 (serpin family E member 1)
- APOA1 (apolipoprotein A1)
- INSIG1 (insulin induced gene 1)
- PRELP (proline and arginine rich end leucine rich repeat protein)
- MSMO1 (methylsterol monooxygenase 1)
- CTSK (cathepsin K)
- AREG (amphiregulin)
- MED13 (mediator complex subunit 13)
- MARCHF6 (membrane associated ring-CH-type finger 6)
- FDFT1 (farnesyl-diphosphate farnesyltransferase 1)
- HMGCS1 (3-hydroxy-3-methylglutaryl-CoA synthase 1)
- BTG2 (BTG anti-proliferation factor 2)
- GADD45B (growth arrest and DNA damage inducible beta)
- NPC1 (NPC intracellular cholesterol transporter 1)
- GDF15 (growth differentiation factor 15)
- DDX42 (DEAD-box helicase 42)
- NFIL3 (nuclear factor, interleukin 3 regulated)
- IRS2 (insulin receptor substrate 2)
- PLA2G2A (phospholipase A2 group IIA)
- ERBB4 (erb-b2 receptor tyrosine kinase 4)
- ATF3 (activating transcription factor 3)
- CD52 (CD52 molecule)
- ZFP36 (ZFP36 zinc finger CCCH-type)
- FADS1 (fatty acid desaturase 1)
- LMO3 (LIM domain only 3)
- LDLR (low density lipoprotein receptor)
- ST3GAL5 (ST3 beta-galactoside alpha-2,3-sialyltransferase 5)
- MAFF (MAF bZIP transcription factor F)
- SLC2A6 (solute carrier family 2 member 6)

Down-regulated or lower (52):
POLE2 FABP5 TPM1 HES1 ADGRL2 WWTR1 CA12 NR2F2 RFC2 RBP1 GSTP1 ALDH1A1 KIF20A CDC42 GATM NETO2 TSPAN13 DEFB1 KDM3A REEP5 GSTM3 CKLF KRT13 SRGN LAPTM5
QPCT PLTP TACSTD2 NFATC3 BCHE CXCL8 PLAT TESC PAICS ALDH1A2 DNM1L SACS FSTL1 PBK LMO2 DLGAP5 S100A11 SDC2 CCNA2 CDC20 HLTF LRRC17 ANP32E SHCBP1 CSE1L
IGFBP3 ID3
